Organism: Homo sapiens
Source: Enrichr library LINCS L1000 Chem Pert
Set type: genes differentially expressed after treatment with a drug or compound
Resource: https://clue.io/

Up-regulated or higher (15):
APBB2 ARHGAP35 ART3 ASAP2 CACNA1I CEP104 DKK3 FBXO38 GNAQ NOS3 NR0B1 NR0B2 PAGR1 TDRD3 TLR4

Down-regulated or lower (19):
AASDHPPT, ANXA2P1, ARHGEF18, ASB4, CASP2, CD7, CD8B, CDK5, COPS8, CTAG2, CXCR3, CYP2R1, GATA4, GRM2, MAMLD1, METRN, NR4A3, XK, ZNF586

Gene set: CPD001 MCF7 6H-proglumide-10.0
